trichostatin A-6171
Homo sapiens, Harmonizome dataset CMAP Signatures of Differentially Expressed Genes for Small Molecules

Set type: small molecule perturbation
Association: gene-small molecule associations by differential expression of gene following small molecule perturbation
Measurement: gene expression by microarray

Increased expression (99):
PVR PAFAH2 DNAJC1 SERPINI1 BORCS6 SLC16A2 CD59 NPY2R LAMA4 FEZ1 NR4A3 TLR7 BBS9 GPR19 GAS1 PKIG TSPAN13 NCAM1 FOXO1 NEURL1 LHX2 PLD3 DLG3 EPAS1 HLF
KCNAB1 IFT27 PRB4 GAREM1 DVL2 AFF4 IL18 DAB2 DSP BCL2L10 MRC2 CABP2 FBXO4 NRCAM KLRF1 QPCT ITGA6 TRIM9 TNFRSF11A EEF1A2 MARCKS APBB2 OPRL1 PALLD MED25
FER PCLO LRP6 ECI2 NXPE3 MR1 RECK CYP2W1 H1-0 VPS13B ITIH4 PDE4DIP TPD52L1 BCL9 UST CREM RAB3D IGF2BP2 SERPINE2 PPARD PGGHG ETV1 ARL15 NR4A2 PRKAR2B
VASH2 BICD1 OPTN CRTAM CELSR1 PLS1 CTNND2 LTBP2 KIF5C MSRB2 IGL H6PD ADGRL2 GP6 NELL2 PGBD5 EFNB2 GALNT10 THSD7A FADS3 DCAF17 CBR3 AMIGO2 DNAJC6

Decreased expression (99):
A1CF ACP5 ADGRG2 AGPAT3 AGT ALPK1 ANKRD40 ANKZF1 AP4M1 ASH1L AXIN1 BCAS3 BGLAP BTBD18 C1QTNF3 CBX8 CCDC85C CCL20 CCL21 CD151 CDK20 CIAO3 CLCF1 COX6A2 CPA4
CRABP2 CROT CYP2B7P DUSP8 EHMT1 ERCC4 EXD3 FAM120C FAM86B1 FLRT1 GABRB2 GPR27 GPR35 GRWD1 H2BC17 H4C1 ID1 IFI44L IFIT2 ITPKC KCNS1 KIF17 KIR2DS1 KLHL26 KRI1
MATK MPZ MUL1 MYO15A MYOZ1 NCS1 NHEJ1 NR1D2 NSD1 NT5DC3 OAS3 OMG PAFAH1B2 PCYT2 PLP1 PRR4 PRY PTCD1 PYCR3 PYGB RAB33A RAB3A REPS2 RGS19 RHBDF2
RPL23AP32 SCUBE3 SETD1A SLC16A6 SOX21 ST8SIA5 STAG3L4 STK16 TAOK1 TEDC2 TGFBRAP1 THRAP3 TNFRSF8 TRAF4 TREM2 TSPAN32 TUBA4B UAP1L1 VPS33A WNT10B ZFHX4 ZNF137P ZNF324 ZSCAN31
